Perturbed factor: FOXO1 (DataSet_01_321)
Species: Homo sapiens
Database: KnockTF
Method: differential expression after knockdown or knockout of a transcription factor or cofactor; direction is not given

Most changed genes, in the source's order (500):
H19, DAZL, CLSPN, NDRG1, ORC1, CCNE2, SYTL3, TNS1, CD86, CCL20, CHORDC1, PLK2, MAPK6, SPP1, PFKFB4, ENO2, FAM111B, ITGA6, ZMPSTE24, PDGFRB, PDE12, HCST, A2M, CHUK, ALDOC,
LYZ, DSCC1, NUP58, JAM2, CDC6, COQ10B, GINS1, TCF19, ESCO2, PCNA, TMEM71, ITGA2B, CUL2, LARP4, GSDME, PIGW, RAB17, AEN, FIBP, URB2, ODC1, TP53I11, CLCNKA, EMP1, FNBP1L,
PSD3, ATG10, SVIP, MCM10, MAD2L1, UNG, EFTUD2, H3C12, OTUD1, WDR77, CRY1, SELENOI, CHAC2, ZNF114, ITGAM, RRS1, NRN1, PTGS1, MIR27B, TXLNB, LILRA1, PIK3R6, ADM, LRRC32, PDE4C,
MTOR, CCNE1, HSPH1, GINS2, ASCC3, LIN9, UBLCP1, LTV1, MCM4, GART, UTP15, MYLIP, PSAT1, CEP78, POLA1, CEP135, HMGCS1, CCDC47, PAM, SPRY1, ICMT, H4C6, MXRA8, RBBP8, CDC7,
CHAF1B, SLC35B1, SLC44A1, ANPEP, HIRA, ELL3, PSMD1, FADS1, SYNE2, FBP1, BHLHE40, H2AC21, MYO1G, MYBL2, TGFB1I1, CEACAM1, LSP1, SLC20A1, NCAPD3, CROT, ALPL, ANAPC7, FBXO22, IPCEF1, FAS,
BEND5, CDC45, RGS2, AFF3, H2BC10, PLD1, GTF3A, TUBG1, CAP2, DHFR, WDHD1, MMD, CAD, RRP36, LOC654342, TRIM37, GFM1, POGLUT3, PNO1, PBK, TTF2, GJA5, MTHFS, RRM2, FEN1,
ACSL3, H3C7, HASPIN, HSPB7, UFD1, ADI1, RPP40, INSIG2, AFG2A, POP7, HIGD1A, ABHD3, MELK, ATP6V0B, SOCS4, DTL, DONSON, KCNJ16, FAM162A, CIP2A, ASF1B, NOL6, MUC1, FERRY3, VBP1,
E2F8, EFEMP2, ADGRA3, ABCD3, SLC2A3, DNA2, CAMK2A, NT5E, KBTBD8, NDUFB3, DDX46, RAD51C, TNXB, EFEMP1, TP53INP1, E2F2, HCK, CYP20A1, ZBTB2, RFC4, EIF2B3, MAGOHB, MCM6, CERCAM, RAB37,
SPIB, PEG10, RGS13, KIR3DX1, CYTIP, NAA15, AIF1, MSH2, YWHAH, TMEM45A, ATR, ADORA2A, CALCOCO1, PSMG3, FBXO5, RAD51AP1, DEPP1, TCAF2, ZNF850, ARPIN-AP3S2, ADGRE5, MARS1, NDC80, MCM5, TMEM267,
FANCA, IRAK2, MCM3, NFIB, DPCD, CD300C, NIP7, FIGNL1, RMND5A, CRMP1, HMMR, CABLES1, TIGAR, LRRCC1, NEMP1, SKA3, GBP2, CYB5A, HSPG2, HMX2, NOP2, HYOU1, MCM8, MED4, SEMA3A,
CCDC15, ORC6, RTN4IP1, PYGM, RANBP1, POLE2, STK17A, TMEM138, PNPT1, CENPW, WDR76, RGS1, CD37, PSMD2, TASL, SLA2, PRPSAP1, PSME3, EXO1, SLC2A5, CCL5, SASS6, TIMELESS, BRCA2, TRAPPC4,
TRIP13, UGGT1, ENG, CCND3, FSCN1, FOXM1, FGFBP2, KCNRG, IPO13, TTL, KDM5B, ZNF142, PDE7A, TMEM109, GTF3C6, CCNQ, GNAQ, XRCC2, PCLAF, CTNNAL1, SLC71A2, SAR1B, POPDC1, SOAT1, POLA2,
PLOD1, ISOC1, RBMS3, ERCC4, TBC1D26, LILRA2, GFUS, USP39, PPP2R5B, PSMD6, MIS12, CEP76, MPIG6B, H3C4, CD300A, RFWD3, GPHRA, GPR146, CD68, GK, WDR62, SLC25A15, ATP8B4, ATAD5, BLM,
RGS9, ATIC, TIMM8A, PPID, PSMG1, MT1G, CENPN, QRSL1, H2BC14, SELPLG, MYBBP1A, SENP3, CCT6A, TRMT6, FANCM, MCM7, METTL2B, TIMM17A, CCDC66, MCM2, C12orf75, SENP1, VPS4A, ILF2, EGR1,
RIPOR2, TUBGCP5, L3MBTL2, WSB1, MIR214, MXI1, DDX20, PSMC3, NAPA, LOC100133315, AOPEP, ABCF2, SNORD101, DDX5, EDEM1, OGFOD1, FTSJ3, CHRNA5, YKT6, CDKN2AIP, GCLM, CDCA5, PRKDC, PARVB, SLC9A5,
SPAG4, PPIL1, AKR1C3, SLC38A9, SIRAL1, C18orf54, H1-5, ZWILCH, MTBP, LRRC59, SDAD1, H2BC7, CDKN2C, POLR3G, ZNF704, PSMC3IP, C5orf34, ARIH2, DNAJB11, GPAM, MNS1, SPC25, C2orf81, H2AC15, ABCB10,
XPO5, INTS7, RNASEH1, ZNF271P, TEX2, DDX19A, CD109, POLD3, IPO11, FASTKD3, TAF9B, H2BC4, PDSS1, NDUFA6, BRIX1, DIAPH3, GINS4, SNORD51, LRP1, C3orf62, SNX33, TFDP1, USP13, NAA16, CASP8AP2,
RAD54B, CPNE8, MIR181B1, VRK1, H1-0, KPNA3, EXOSC8, TCP1, WDR5, SFMBT1, ZNF367, RRM1, RFC1, SNORD49A, H3C1, IDH3A, KIFBP, RAD54L, FARSB, TYRO3, LYAR, PDE6G, MTHFD1L, RIOK1, POFUT4,
KPNA4, IGFBP7, TOE1, ITGA5, FIRRM, DPH3, METTL2A, CAND1, FH, HNRNPAB, SLC25A33, SNORD52, SLC5A6, GPD1L, GBE1, VKORC1, TYMS, C5orf22, FAM111A, PSMB3, ARHGAP12, TMEM38B, RHBDD2, LILRB2, CUL7,
MRTO4, CDKN3, MRPL47, BRCA1, NCAPG, RFC5, CLPTM1L, DYNLT2B, H2BC9, ANLN, OCIAD2, FNDC3B, DTYMK, EXTL3, NUP188, APOC2, DHCR24, PDCL3, MRPS11, PUM3, CCT3, RPAP2, OCEL1, AP3M2, NOL9
